LJP005 HT29 24H-NVP-AUY922-0.37
Homo sapiens, Enrichr library LINCS L1000 Chem Pert

Set type: genes differentially expressed after treatment with a drug or compound
Resource: https://clue.io/

Up-regulated or higher (85):
ADH1B, AKR1C1, ANXA3, ANXA4, APOD, BEX1, BTN3A2, CAV1, CCN2, CD24, CFD, CHRDL1, CITED2, CLIC5, CTSH, CTSL, CYFIP2, CYP1B1, CYP4B1, DEFB1, EFHD1, ELAPOR1, EPCAM, ERBB3, F13A1,
FGF13, FGF9, FGFR2, FOXO4, FRZB, FSTL1, FXR1, FZD2, GABRP, GPM6B, GSN, GULP1, H2AC6, HEPH, HLA-E, HSPB1, IFI27, LBH, LGR4, LIMK2, MAF, MAGED2, MATN2, MVP, NUPR1,
PADI2, PAN2, PLEKHB1, PROM1, PSMB8, PTPRK, PTPRN2, QPRT, RAP1GAP, RARRES1, RNASET2, S100A8, SCNN1A, SDCBP, SELENBP1, SELENOP, SEMA3C, SERINC5, SERPINA5, SERPINF1, SLC26A2, SLPI, SOX4, SQOR, ST13,
ST6GAL1, ST6GALNAC2, TF, TGFBI, TMEM135, TPP1, TRIM2, UCP2, YPEL5, ZNF292

Down-regulated or lower (64):
- ABCE1 (ATP binding cassette subfamily E member 1)
- ATAD2 (ATPase family AAA domain containing 2)
- AURKB (aurora kinase B)
- BTG3 (BTG anti-proliferation factor 3)
- CCNE2 (cyclin E2)
- CCNF (cyclin F)
- CDC25A (cell division cycle 25A)
- CDC6 (cell division cycle 6)
- CDCA4 (cell division cycle associated 4)
- CDK1 (cyclin dependent kinase 1)
- CENPU (centromere protein U)
- CHEK1 (checkpoint kinase 1)
- CHEK2 (checkpoint kinase 2)
- CRIP1 (cysteine rich protein 1)
- CTNNAL1 (catenin alpha like 1)
- CTPS1 (CTP synthase 1)
- CYB5A (cytochrome b5 type A)
- DDX21 (DExD-box helicase 21)
- DKC1 (dyskerin pseudouridine synthase 1)
- DTL (denticleless E3 ubiquitin protein ligase adapter)
- DUSP5 (dual specificity phosphatase 5)
- DUSP6 (dual specificity phosphatase 6)
- EZH2 (enhancer of zeste 2 polycomb repressive complex 2 subunit)
- F12 (coagulation factor XII)
- FEN1 (flap structure-specific endonuclease 1)
- FOSL1 (FOS like 1, AP-1 transcription factor subunit)
- GINS2 (GINS complex subunit 2)
- H2AX (H2A.X variant histone)
- IER3 (immediate early response 3)
- IPO5 (importin 5)
- KIF18B (kinesin family member 18B)
- LMNB1 (lamin B1)
- MAD2L1 (mitotic arrest deficient 2 like 1)
- MCM10 (minichromosome maintenance 10 replication initiation factor)
- MCM6 (minichromosome maintenance complex component 6)
- MRPS2 (mitochondrial ribosomal protein S2)
- MTCL1 (microtubule crosslinking factor 1)
- NOP16 (NOP16 nucleolar protein)
- NXT1 (nuclear transport factor 2 like export factor 1)
- ODC1 (ornithine decarboxylase 1)
- PDE10A (phosphodiesterase 10A)
- PHLDA2 (pleckstrin homology like domain family A member 2)
- POLR2I (RNA polymerase II subunit I)
- PPAT (phosphoribosyl pyrophosphate amidotransferase)
- PPIF (peptidylprolyl isomerase F)
- PTGS1 (prostaglandin-endoperoxide synthase 1)
- PTGS2 (prostaglandin-endoperoxide synthase 2)
- RRM2 (ribonucleotide reductase regulatory subunit M2)
- S100A2 (S100 calcium binding protein A2)
- SCG5 (secretogranin V)
- SFN (stratifin)
- SHCBP1 (SHC binding and spindle associated 1)
- SRM (spermidine synthase)
- STC2 (stanniocalcin 2)
- STUB1 (STIP1 homology and U-box containing protein 1)
- SULF1 (sulfatase 1)
- TACSTD2 (tumor associated calcium signal transducer 2)
- TIAM1 (TIAM Rac1 associated GEF 1)
- TMEM158 (transmembrane protein 158)
- TOP2A (DNA topoisomerase II alpha)
- TYMS (thymidylate synthetase)
- UBE2C (ubiquitin conjugating enzyme E2 C)
- UPP1 (uridine phosphorylase 1)
- XIST (X inactive specific transcript)
